Organism: Homo sapiens
Source: CM4AI KOLF21J CRISPRi Gene Perturbation Atlas, Harmonizome

Up-regulated genes (228):
SNAI2, S100A1, ROS1, KLB, PAX7, TCF24, MED12L, PRSS33, STYXL2, LBH, CFAP73, ZAR1, CYP4A22, CA3, FAM240A, SDR42E1, TSGA13, MRM2, KCNA3, ABCC3, DBX2, PRSS16, PDHX, ART5, NEURL3,
MAPK8IP2, GHRL, RAD21L1, BTC, YIPF7, C6orf52, MYZAP, BIRC7, FCHO2, ABCB11, TTC4, FAM228B, ACP4, TAOK2, OR2AG2, CCR6, ZNF98, ADAMTSL2, FMO1, DRC11L, RPS15A, KCNE4, LTB4R2, VPS39, TBC1D3L,
FER1L6, MRPL27, GJA3, TMPRSS11F, FETUB, HCLS1, SLC46A2, ZNF366, PXDC1, TSNARE1, HHLA1, DPP6, FUT3, AOC1, FGL1, PRPF6, SCRT1, H1-8, RASSF10, CYP2W1, LDHC, ETV3L, ANGPTL8, HYAL3, CCDC60,
TUBB8, GALNTL5, TM4SF1, PAN3, FBXL8, TFPI, KCNK3, GNG8, TEX35, C1QL2, H4C5, SEC14L4, RGCC, PELI1, GDPD3, ANKRD22, TATDN1, SIGLEC9, TRAF4, ZNF408, ABCA8, MTNR1B, ORM2, SMPD1, GDAP2,
C15orf62, NPPB, GPAT2, SCARF1, LACTBL1, CTDSPL, NANOS3, RASA4, UTS2B, DENND4C, TECRL, TMEM254, SLC2A1, CYP27B1, OR14I1, IFNGR1, ADRB1, SUN3, PTPN21, SCAF1, EMG1, SIDT1, RAX, MRPS24, MS4A7,
WDR64, CTAGE9, CDKN2B, ANKRD55, ERI3, PLA2G4D, TCERG1L, GPR162, IL21R, MAGEA11, GPHN, KRTAP5-2, KLHL1, TSSK1B, C1orf162, SHC4, PPP1R1B, SMIM45, TM4SF19, FLNB, ACSL6, GP1BB, CLDN20, TFAP2A, WNT3,
CST7, MKRN2OS, PNLDC1, SGPP2, GLYAT, UNC13D, SPACA3, PCDHGA3, KIF19, SHMT2, CIMIP6, TEKT2, ZNF471, ZFP2, PRR4, NDST4, SUN1, RHOXF2B, MS4A15, PBX2, COLEC10, APOH, STARD6, TMEM100, TOPAZ1,
PTH2, TSPYL6, IL16, SLC2A7, LTBP4, PLA2G2C, TADA3, SPMAP1, SOX18, TPTE, PLN, ARMS2, CFAP206, CCN5, TF, IL37, MIP, TMEM40, OTOS, PSG1, BARD1, MB, SLC38A8, LY6S, IREB2,
GRIN2C, SHCBP1L, CST1, BRDT, MYH7B, UTP18, SEC14L3, CGRRF1, GAL3ST2, PRH2, TEX19, FAM221B, RNF113B, SLC35F3, PIWIL2, BSX, DNAH8, SULT2A1, CEP295NL, SDHAF1, GPRC6A, CCNO, TCP11, CSAG1, IL9R,
THRA, SCNN1G, TAF7L

Silenced gene: DOK4
